Gene set: 5279552-843
Species: Homo sapiens
Database: Harmonizome dataset CMAP Signatures of Differentially Expressed Genes for Small Molecules
Set type: small molecule perturbation
Association: gene-small molecule associations by differential expression of gene following small molecule perturbation
Measurement: gene expression by microarray

Increased expression (98):
FSTL3 LIG4 NEBL PPP1R15A SLC7A11 ST8SIA4 SNAPC5 LTBP4 MAPK11 KLHL24 SLC11A1 CDK12 OPA3 GSAP DLX2 SYT17 SUZ12P1 CACTIN SLC25A44 IFT70A SMG6 SLC20A2 NDUFB7 DIDO1 THBS3
CYP1A2 DPYSL4 WNT6 PSMD13 ALDH1A3 TRIOBP RSL1D1 GSK3A CYRIB TTC28 EVI5 DIP2A RANBP1 ESR1 MTNAP1 CYP1B1 LYRM9 TRADD TMPRSS3 MTCL2 SMC1A HMOX1 OSGIN1 RIMS2 BMP8B
RFTN1 HLA-G CAVIN1 CYP1A1 RNF43 PDE12 SLC2A11 AQP3 ZNF573 HR EDAR ALOX12P2 FLJ21369 HNRNPL COQ8A CD6 GRIP2 APBA3 MAPK8 RAB6B THAP3 IRS2 KIAA0485 RABEP1 AHCYL2
DOK1 USP34 GIT2 PCM1 GPR107 EHBP1L1 HLCS PAK1 PSEN2 MPP3 CUL9 ROM1 PCDHA5 CYLC1 AK2 BCORL1 HNF1B SLC6A8 KCNAB2 MTARC2 ZNF350 WAS CACYBP

Decreased expression (99):
- AACS (acetoacetyl-CoA synthetase)
- ACADSB (acyl-CoA dehydrogenase short/branched chain)
- AP1B1 (adaptor related protein complex 1 subunit beta 1)
- AP1S1 (adaptor related protein complex 1 subunit sigma 1)
- ARHGAP10 (Rho GTPase activating protein 10)
- ARID3A (AT-rich interaction domain 3A)
- BAHD1 (bromo adjacent homology domain containing 1)
- BEX4 (brain expressed X-linked 4)
- BMP4 (bone morphogenetic protein 4)
- C21orf91 (chromosome 21 open reading frame 91)
- CDK20 (cyclin dependent kinase 20)
- CDKL3 (cyclin dependent kinase like 3)
- CLSPN (claspin)
- CYP26A1 (cytochrome P450 family 26 subfamily A member 1)
- DEPDC1 (DEP domain containing 1)
- DHRS11 (dehydrogenase/reductase 11)
- DLST (dihydrolipoamide S-succinyltransferase)
- DNAL4 (dynein axonemal light chain 4)
- DYNLT1 (dynein light chain Tctex-type 1)
- EEA1 (early endosome antigen 1)
- EGR3 (early growth response 3)
- EIF3L (eukaryotic translation initiation factor 3 subunit L)
- FAM30A (family with sequence similarity 30 member A)
- FAM8A1 (family with sequence similarity 8 member A1)
- FBXL15 (F-box and leucine rich repeat protein 15)
- FBXO31 (F-box protein 31)
- FBXO5 (F-box protein 5)
- FMO4 (flavin containing dimethylaniline monoxygenase 4)
- FOXD1 (forkhead box D1)
- GHR (growth hormone receptor)
- GLMN (glomulin)
- GLTP (glycolipid transfer protein)
- GRWD1 (glutamate rich WD repeat containing 1)
- H2AC11 (H2A clustered histone 11)
- HIRA (histone cell cycle regulator)
- HLA-J (major histocompatibility complex, class I, J (pseudogene))
- HOXC13 (homeobox C13)
- IRF2BP1 (interferon regulatory factor 2 binding protein 1)
- IRF7 (interferon regulatory factor 7)
- ITGA3 (integrin subunit alpha 3)
- KAT2B (lysine acetyltransferase 2B)
- KDM5C (lysine demethylase 5C)
- KLHL2 (kelch like family member 2)
- KRT15 (keratin 15)
- L2HGDH (L-2-hydroxyglutarate dehydrogenase)
- LHX6 (LIM homeobox 6)
- LIME1 (Lck interacting transmembrane adaptor 1)
- LRIG2 (leucine rich repeats and immunoglobulin like domains 2)
- LYPD1 (LY6/PLAUR domain containing 1)
- LZTR1 (leucine zipper like post translational regulator 1)
- MANEA (mannosidase endo-alpha)
- MED23 (mediator complex subunit 23)
- MICB (MHC class I polypeptide-related sequence B)
- MTSS2 (MTSS I-BAR domain containing 2)
- NDST2 (N-deacetylase and N-sulfotransferase 2)
- NPY1R (neuropeptide Y receptor Y1)
- OBI1 (ORC ubiquitin ligase 1)
- P3H1 (prolyl 3-hydroxylase 1)
- PARD6A (par-6 family cell polarity regulator alpha)
- PC (pyruvate carboxylase)
- PELP1 (proline, glutamate and leucine rich protein 1)
- PIGN (phosphatidylinositol glycan anchor biosynthesis class N)
- PIGZ (phosphatidylinositol glycan anchor biosynthesis class Z (Gwada blood group))
- PIKFYVE (phosphoinositide kinase, FYVE-type zinc finger containing)
- PLA2G15 (phospholipase A2 group XV)
- POLD2 (DNA polymerase delta 2, accessory subunit)
- POTEKP (POTE ankyrin domain family member K, pseudogene)
- PPP1R3C (protein phosphatase 1 regulatory subunit 3C)
- PRKAB2 (protein kinase AMP-activated non-catalytic subunit beta 2)
- PSTPIP2 (proline-serine-threonine phosphatase interacting protein 2)
- RAB33B (RAB33B, member RAS oncogene family)
- RAC3 (Rac family small GTPase 3)
- RHBG (Rh family B glycoprotein)
- RPRM (reprimo, TP53 dependent G2 arrest mediator homolog)
- RPS6KA4 (ribosomal protein S6 kinase A4)
- SEMA4A (semaphorin 4A)
- SLC12A5 (solute carrier family 12 member 5)
- SLC2A8 (solute carrier family 2 member 8)
- SNORA21 (small nucleolar RNA, H/ACA box 21)
- SPIN1 (spindlin 1)
- SRSF4 (serine and arginine rich splicing factor 4)
- STEEP1 (STING1 ER exit protein 1)
- TBC1D12 (TBC1 domain family member 12)
- TEDC2 (tubulin epsilon and delta complex 2)
- TGFB3 (transforming growth factor beta 3)
- TMED1 (transmembrane p24 trafficking protein 1)
- TMEM184C (transmembrane protein 184C)
- TUBA3C (tubulin alpha 3c)
- TUBA3D (tubulin alpha 3d)
- UQCRC1 (ubiquinol-cytochrome c reductase core protein 1)
- USB1 (U6 snRNA biogenesis phosphodiesterase 1)
- VCPIP1 (valosin containing protein interacting protein 1)
- VWA1 (von Willebrand factor A domain containing 1)
- XPNPEP3 (X-prolyl aminopeptidase 3)
- YIF1A (Yip1 interacting factor homolog A, membrane trafficking protein)
- ZFHX3 (zinc finger homeobox 3)
- ZNF324 (zinc finger protein 324)
- ZNF551 (zinc finger protein 551)
- ZNF552 (zinc finger protein 552)
